# ADGRG5

Organism: Homo sapiens
Source: Harmonizome dataset LINCS L1000 CMAP CRISPR Knockout Consensus Signatures
Set type: gene perturbation
Association: gene-gene associations by differential expression of gene A following perturbation of gene B
Measurement: gene expression by L1000 assay

adhesion G protein-coupled receptor G5.  (NCBI Entrez Gene Database, 221188)

Increased expression (250):
FGFR3, DCXR, IGFBP2, AK4, NTS, CCNF, LIG1, OLFM4, NUCKS1, SORD, NTRK2, AKR7A2, CDCA4, ADD3, ANXA6, LMNB1, MT1E, AKAP7, LRIG1, ZBTB18, B3GNT1, TFF3, SMARCD2, CCDC47, CSRP3,
CST3, PRKCB, C1orf115, SPARC, NRGN, SLC6A8, GATM, SIRT3, DUT, IMPDH2, PBX1, IL17RB, PTPRN2, CDC20, MMP12, THYN1, TMT1A, HADHA, SERPINA1, NR2F1, EPAS1, FTO, MFHAS1, NUSAP1, RAD23B,
F12, SRC, ACSL5, DDHD2, PRKDC, XPO7, HELLS, ANP32E, HDAC6, SLC37A4, SUCLG2, SLC15A2, NANOG, OLFM1, BIRC5, GANAB, SELL, PCYOX1L, HOXC6, NUDT11, BEX1, CYFIP1, ELAPOR1, DLGAP5, AMACR,
SORL1, LGALS1, IMPA2, ALDH9A1, KIF20A, PRDX2, COPS7A, DIRAS3, IDH2, PSRC1, UNG, CBR3, HS2ST1, ZW10, LANCL1, AHCY, NDRG3, PCCA, RAPSN, ICMT, AQP1, KHK, ECHDC2, KCND3, BHLHE40,
PRR7, UQCRC1, AQP9, GPM6A, CHST2, SELENOP, PCDH9, HMGB3, CCNA2, COL1A2, SLC16A1, LARS1, ZNF589, SERPINB9, SEMA4C, NRN1, LTF, SLC2A4RG, HBB, TPX2, SLC25A37, ASRGL1, FKBP1B, CPOX, AKR7A3,
RRM1, PRKCA, NDRG2, IGFBP5, PTTG1, MCM5, CDC42EP4, CBR4, GLUL, HSD11B1, SKP2, MLEC, RPA1, POLE2, PGM1, SNCA, GLUD1, FKBP10, MTHFD1, RCAN1, FABP7, PRPF19, TAF15, DDR2, OAZ2,
ASH2L, HPF1, ALDH6A1, H1-0, ECI2, TCFL5, NSMF, EIF5A, SRSF1, WDR82, LOXL1, NFAT5, SUB1, RPS4Y1, ERLIN2, NCAPD3, SCD, BRCA1, PFKL, RUBCNL, DNMT3B, TCN1, SLC5A6, MYB, TIMELESS,
RBM8A, NCAPG2, BNIP3L, AKT3, LBR, CNR1, ST6GAL1, EPRS1, UBE2S, AQP4, DHFR, PRIM1, PDIA3, PLPBP, ZNF652, PRC1, CSPG5, GPSM2, SLC22A4, MSX1, MARCHF8, HMMR, PURA, ASF1B, ASCL1,
SFRP1, CYP2C9, RETREG3, TFDP1, ELOVL6, FMO5, FASN, TSPAN5, EIF4B, DPYSL3, ALDOC, FOXM1, CNNM3, CLSTN1, CPNE1, MSL1, TUBB2A, F3, DIO2, PARP1, MTMR11, NUDCD3, MTMR4, FLOT2, NFIB,
PPP2R5C, TRAPPC3, CSE1L, SYNE2, CDKN1B, ACP6, ESD, WWOX, SF3A3, MCM2, BCL11A, MAP2K6, EI24, HNRNPA3, FRAT2, REG3A, R3HDM2, SIAH2, PSMD3, ABHD10, DCAF11, TRIP13, MT1H, DDB2, RBM3

Decreased expression (248):
HSPA1A, ATF3, CD55, CHAC1, PERP, GPRC5A, CRYAB, PLK2, NVL, IFI27, CNPY3, ASS1, TFPI2, HSPB8, SLC38A1, PEG10, TM4SF1, SLPI, CDKN1A, MX1, HSPA6, RND3, GADD45A, ASNS, DDIT3,
GPX3, CTSD, PPP1R15A, H2AC6, CLIC5, CXCL8, GULP1, CITED2, MIR22HG, IFIT1, TIPARP, AMIGO2, FN1, H2BC5, AMOTL2, ISG15, INPP4B, HSPB1, IFI44L, IFRD1, PLAAT3, S100P, SLC38A2, FABP4, AKAP9,
IFI44, TFRC, SCGB2A1, PRSS23, SIK1, TPM4, CXCL11, CCN2, EGR1, DYNLL1, MYC, SERPINB8, MYOF, KRT19, NEDD9, LYPD1, H1-2, NEU1, SERPINB2, ANXA3, TENT5A, SGCE, IPO13, LRRC1, IER5,
ARHGAP29, LCN2, OLFML2A, F2RL1, TNFRSF12A, NXN, INHBA, TNNC1, H2BC12, SERPINB1, PIEZO2, SEMA3B, MYO1B, MALL, L1CAM, TPD52L1, PTP4A1, IRS1, AOPEP, NR4A2, KLF6, FHL2, GCNT3, MORC4, ZBED2,
LAMB1, DHRS2, FLRT3, EPHA2, POLDIP2, ANXA1, SERPINA5, TIMP3, MEST, GNG11, AHR, DUSP10, CKM, CLEC2B, CYP24A1, PMAIP1, KRT14, CXCL2, GEM, AK1, NUAK1, SCEL, HMOX1, ZFPM2, KLHL41,
VAMP8, THBS1, ARMCX1, SQSTM1, KLK11, PAPSS2, CST1, MMP1, CASD1, RFTN1, DENND1B, DNAJB2, GATA6, STC2, AMDHD2, THBS2, ADAMTS1, MET, FABP5, NPC1, BEX4, TNNC2, KRT7, RGS16, KYNU,
TTN, CDK7, CXCL10, PLEKHM1, S100A8, PHLDA2, VEGFA, FTH1, PXDC1, ATP1B1, ISG20, KLK10, PXDN, NR0B1, TACSTD2, MAP1LC3B, SNAI2, GLRX, GPNMB, PKP2, ARMCX3, UCP2, MYOT, JUP, RIT1,
RGCC, CTNND1, TUFT1, PALLD, SKIC2, CDA, MYL11, SLC25A46, YPEL5, CMAHP, STAM, RHOD, NRCAM, PIK3CA, TSPAN13, ADGRF5, DNAJC12, ZNF706, RAB9A, UBE2L6, KLK5, TGFA, GALNT14, CST6, PAWR,
COL11A1, CEL, LXN, TIMP2, ZNF195, CNIH4, RABGGTB, RARRES2, IL32, DCN, S100A11, MOSPD1, DCHS1, NELL1, ERBB3, EVI2A, IFI6, MVP, COX17, ID3, DNAJA1, SMPDL3A, DMTF1, IFIT3, TAF9,
ADIPOQ, CHIC2, TNNI1, SULT1C2, RHBDF1, INHBB, NID2, CAV1, LAMB3, CYP4B1, VLDLR, MLLT3, GOLT1B, CLCA4, CLEC3B, RSAD2, CAV2, EMP1, THSD7A, SMURF1, INAVA, CLGN, MYO6

Link: https://ncbi.nlm.nih.gov/gene/221188
